Mettl14 Bone Marrow-Derived Bmdm GSE153512 2
Mus musculus, Enrichr library RNAseq Automatic GEO Signatures Mouse

Study: GSE153512
Set type: genes differentially expressed between conditions of a GEO RNA-seq study

Up-regulated or higher (250):
Samhd1, Ifit3b, Fndc3a, Il1b, Hbegf, Gm5431, Met, Tnfaip3, Gbp4, Cfb, Ifi47, Gbp3, Tnip1, Mxd1, Slfn1, Irf8, Foxp4, Rigi, Slfn4, Lcp2, Mdm2, Jak2, Plaur, Daxx, Aldh1b1,
Oas3, Phf11b, Malt1, Ccrl2, Ifit3, Prpf38a, Ets2, Clic4, 1600014C10Rik, Rnf19b, Stat2, Nmi, Stk40, Il4ra, Il15, Gbp6, Oasl2, Nfkbiz, Gch1, Vcan, Furin, Rabgef1, Tax1bp1, Nfkb1, Samd9l,
Smim3, Milr1, Inpp5b, Il1rn, Ifih1, Dtx3l, Ccl2, Mx2, Igsf8, Sp110, Gvin4, Ifi35, Aftph, Ifi205, Pde4b, Cxcl1, Cxcl16, Cxcl10, Slc16a1, Rsad2, Eif2ak2, Tor3a, Tor1aip1, Nfkbia, Slamf8,
Pnp, Mefv, Pml, Or2v1, Zyx, Aff1, Ifi203, Cd86, Dnaja2, N4bp1, Naa25, Sp140, Phf11d, Usb1, Irgm1, Sbds, Dusp1, Rnd3, Sik3, Cd40, Slfn8, Herc6, Casp4, Ehd1, Dcp2,
Nfkb2, Stat3, Gbp9, Traf1, Gadd45b, Kremen1, Tgtp2, Clec4e, Vcam1, Tent4a, Ccl3, Tor1aip2, Map3k8, Zbp1, Casp7, Isg20, Ccl4, Trim30c, Usp25, Parp12, Dusp16, Ifit1bl1, Adap2, Ppp1r15b, Trex1,
Slc2a6, Ralgds, Ifit2, Calcrl, Stx11, Cemip2, Parp14, Procr, Mier3, Nampt, Cd69, Pdpn, Tnf, Serpine1, Mndal, Nos2, Cflar, Edn1, Tank, Uba7, Gbp2, Slc7a2, Samsn1, Ccl5, Socs3,
Tiparp, Arid5a, Etnk1, Srgn, Plek, Acod1, Cd83, Plagl2, Slfn5, Mt2, Calhm6, Trim30d, Kpna3, Coxfa4l3, Fam177a2, Pim1, Gbp5, Gm12250, Sod2, Iigp1, Ms4a4c, Cxcl3, Timp1, Ptges, Znfx1,
Trim21, Usp18, Nt5c3, Art3, Batf2, Fosl2, Cd38, Rnf213, Irf1, Ccl7, Inhba, Ptgs2, Zfp36, Il15ra, Ifi211, Tnip3, Filip1l, Cd14, Ifi206, Marcksl1, Tap1, Oasl1, Eng, Ppp1r15a, Katna1,
Lrch1, Rapgef2, Apobec3, Spryd7, Irgm2, Slc28a2, Il1a, Sdc4, P2ry14, Stxbp3, Ms4a6d, Ifi213, Parp8, Adora2a, Ifi209, Cmpk2, Mcoln2, Cxcl2, Sbno2, Slfn9, Slco3a1, Spred1, Trim30a, Il6, Nod1,
Ankrd17, Rap2c, Cd274, Lyn, Azi2, Gbp7, Rnd1, Ifit1, Prkx, Nlrp3, Rab11fip1, Serpinb2, Hcar2, Atp10a, Cxcl9, Ifi208, Pfkfb3, Mtmr14, Cnn3, Glipr2, Parp9, Mx1, Ifi204, Abracl, Nlrc5

Down-regulated or lower (250):
Osbpl11, Fblim1, Sipa1l2, Polr1a, Wdr7, Nfic, Appl2, Cat, Sephs2, Slc27a1, Metrnl, Gnpda1, Dmxl2, Add3, Gga2, Svil, Crat, Ttc7, Gltp, Zfp704, Arhgef10l, Coro1c, Rxra, Pla2g15, Cdk18,
Nav1, Plxnc1, Aph1c, Itgb5, Zfp36l2, Septin9, Slc38a12, Add1, Kif21b, Otulinl, Ddi2, Kcnab2, Abcc3, Arhgap18, Slc35b4, Nat9, Ypel3, Tgfbr2, Rnf128, Stard9, Bin2, Syne1, Snx30, Kif13b, Rnf144b,
Stk10, Tsc22d3, Myo7a, Mnt, Rps6ka1, Sorbs3, Ifngr1, Aldh3b1, Steap3, Dgkz, Gtf2i, Slc37a2, Tlr13, Cd300a, Galc, Parp1, Tef, Pgm2l1, Tgfbr1, Mlec, Gramd1b, Rbfa, Slc45a4, Tecpr1, Madd,
Ttyh2, Hacd4, Abi3, Nfam1, Gprc5b, Washc5, Cd300lb, Ccng1, Tpm1, Man2a2, Zmynd8, Rasa3, Gm4631, Sulf2, Rgs2, Mapk14, Dennd4c, Tbc1d5, Pdxk, Inpp5d, Vps8, Atg7, Glul, Ivns1abp, Shtn1,
Insr, Hpgds, Dnmt1, Cipc, St6gal1, Palm, Sort1, Arhgef6, Hmgn1, Rcbtb2, B4galt6, Mknk2, Fli1, Lima1, Flvcr1, Mfsd12, Irf2bp2, Epb41, Lair1, Lrp6, Myo18a, Jade2, Slc36a1, Fam168a, Vsir,
Aldh9a1, Lmna, Lrp1, Plxna1, Slc16a6, Agl, Tns1, Acox3, Rnf150, Cgnl1, Plxnd1, Foxo3, Ahnak2, Tspan14, Gna12, Nisch, Myo1e, H6pd, Samd1, Stab1, Atp6v0a1, Def8, Tmem86a, Knop1, Rhob,
Dock7, Arrb2, Cerk, Arhgap45, Gpr65, Fry, Pcyox1, H1f0, Fmnl3, Snx5, Hip1, Rb1, Hdac5, Asap1, Pygl, Slc48a1, Sec14l1, Fmnl1, Agap1, Itsn1, Cluh, Vps13c, Ptgfrn, Tgfbi, Galnt1,
Itga6, Bhlhe41, Fam53b, Cic, Fgr, Adss1, Sash3, Pik3r2, Gpcpd1, Arhgap19, Mknk1, Nhsl3, Polr2e, Wdr81, Zmiz1, Aco1, Ttyh3, Rassf3, Csf1r, Pip5k1c, Myo5a, Arrb1, Cep250, Dhrs3, Fam50a,
Mindy2, 5031439G07Rik, Rbl2, Xylt1, Tmem154, Tpra1, Dapk1, Tmem65, Myo1f, Mast3, Rassf8, Tle5, Idh1, Rab7b, Sel1l3, Sgsh, Fbxo32, Pacc1, Slc43a2, Wdr91, Dusp3, Vps26b, Golim4, Atp13a2, Wwp1,
Mtss1, Pag1, Fkbp15, Arfgef2, Adgre5, Ogt, Rassf2, Erp29, Adcy7, Pnpla7, 6430548M08Rik, Ncor2, Mafb, Washc2, Rpa1, Ncoa4, Mfsd11, Daglb, Ndst1, Gart, Tbc1d2b, Dnmt3a, Cmklr1, Abhd12, Cebpa
